Organism: Homo sapiens
Source: Enrichr library L1000 Kinase and GPCR Perturbations
Set type: genes differentially expressed after knockdown, knockout, mutation or overexpression of the named gene
Resource: https://clue.io/

Up-regulated or higher (300):
HLA-DRB4, RPL34, SLC6A1, USP9X, MVB12B, HNRNPA2B1, SP3P, TECTA, LINC02249, MT1HL1, CRX, SNTG2, ZNF556, COX6C, RPS25, DGCR5, KISS1, TBC1D2B, OPRD1, CFL1, SEC31B, NTRK3, LOC92249, MAP2K7, CLTCL1,
ATP6V1D, MT1X, SUPT7L, RPL36A, RPL9, ADGRB3, DMRT1, CLTB, RPS12, UBA52, RPS10, EXOC1, AKAP3, MUC3A, FOXB1, UBE2A, DOHH, IZUMO4, AMBP, KCNC2, CDKN2A-AS1, NLGN3, DGKB, GIPR, CNR1,
STOML1, TNNI3K, IGHV5-78, EEF1A1, FGF21, TUBA1B, GRIK4, TACR1, PKIA, PKD2L2, CCNK, AVPR1A, ALDOA, SOX15, LTB4R2, ANKS1B, CYP2U1, RPL23A, RND2, PGK2, RPSA, RPL36AL, ARAP1, CD63, AVIL,
RAB8A, CYSLTR1, RPL32, ZXDB, SH3BGRL3, RGS14, TCF15, EPS15, LINC01587, GRIA3, RASGRP2, CARD9, AIPL1, DOCK9, H2BC15, WNT11, ROM1, GH2, CCT8L2, RPLP1, PPARD, NACAD, GGTLC2, DNAI1, FNDC8,
C22orf31, HGC6.3, NECTIN1, PSG3, AFF3, MYO5A, ATP8B3, BEAN1, RAI1, CYTH1, FOXL1, PRX, TENM4, MAPRE3, SSUH2, TRPV1, PLSCR2, SIGLEC8, ACTG1, ERAP1, SCN10A, RAP2B, MAP1A, NEK1, ASXL1,
GUCY2D, ANP32CP, KCNH1, RPS27, RBMXL2, RPS3, ZNRF4, TRIM17, OMP, LAMC3, GLRA1, RAB6A, GRM7, CALM2, CA5A, PRSS50, SHANK1, KIF3C, TLE6, JHY, PDZD7, FLJ13224, TUBA1C, SGCD, TRGV5,
RPS24, PKM, NIPAL3, ACHE, WNT3, TSKS, FNDC11, MYF5, KIAA0319, SOCS3, EFCAB6, PACRG, PDX1, RPL30, CERNA1, CHRND, AVP, ZSCAN26, CSHL1, NRXN2, NPAS3, GPR17, CLDN14, ADD1, NXF2,
GRK1, RPL39, RRAGB, CDKN2D, ZMIZ2, RGS12, SCN7A, RPS18, CTF1, RPS4Y1, NXF3, PCYT1B, KCTD17, MINK1, PITX3, RPLP0, PINK1, MYL6, H3C11, SCN1A, MTUS2, PHF24, VPS41, TMEM144, SLC48A1,
RPGR, CSN2, CDKL1, KLK15, RPL21, ZFP36L1, RPS20, TMSB10, GPR37L1, KIF1A, TTC12, SNAPC2, GCKR, HCRT, ASIC3, FAIM2, ACR, SPEF1, TSR2, TRPC3, TEKT2, DRD4, OR2H2, FOXN1, MT1H,
BBS9, RPS15, FGF22, GRM5, SRY, PGS1, GAB1, HP, DNAI2, MTM1, TSGA10, DNAI4, ANKRD53, B9D1, SCNN1D, SLC30A4, OMG, GRN, EPCIP, NR1I2, RFPL1S, KCNQ3, MT2A, GRIA4, TMUB2,
RPL7A, RPS13, DLGAP4, MROH7, IFT46, IL1RAPL1, ZSWIM8, ADAMTS8, HOXA2, CFAP68, CDH9, ACYP2, TNFSF12, DAZL, MAP2K5, POLG, HBB, BCAN, CPEB3, FAM149B1, ACSBG1, PURG, H2BC14, SOX14, AGAP2,
EMILIN2, GNG3, C2orf72, RPL37, NECAP2, SIRT5, PRO2964, SIN3B, RPL29, TCAF1, GPR135, DLG4, RPS23, DOCK3, MRE11, KIR3DX1, LTK, RPL41, IDS, LOC284244, RPS16, FGF23, SLC19A4P, EFNA2, RAB6B

Down-regulated or lower (300):
ABCF2, ADAM5, ADAMTS20, ADGRV1, ADRA2B, AKAP5, AKIRIN2-AS1, AKT2, ALG12, ALKBH1, ALKBH4, AMELY, AP4E1, ARMC7, ARSB, ART1, ATP5F1A, ATP6V0A2, B4GALT7, BAIAP2L2, BICD2, BPNT1, BTC, BTF3P11, CACNG5,
CCDC144A, CCDC186, CCDC57, CCHCR1, CCL7, CD320, CD84, CDC25C, CDC40, CDY1, CEP85, CHMP4A, CHRNB3, CLEC4E, CNDP2, CNIH1, CXXC1, CYLC2, DCAF17, DDR1-DT, DDX10, DDX28, DDX51, DHODH, DHX34,
DKFZP434C153, DMC1, DNMT3L, DOLPP1, DUS2, EDRF1, EEF1G, EFR3B, EIF2B5, EMC1, EXOSC1, EXOSC2, EXTL3, FAM120A, FAM13C, FAM153A, FAM215A, FAM66D, FANCA, FASLG, FASTKD2, FBXO22, FGF16, FRMD8, FSTL4,
G6PC2, GDNF, GJA8, GMCL1, GPR12, GRM1, GUCA1B, GVINP1, H2AP, HCG9, HECW1, HGH1, HNF1A, HNRNPA3P1, HNRNPR, HOXC5, HRH3, HRH4, HS3ST3B1, HS6ST1, HTR1F, HTR6, IBTK, IFNA16, IFNA21,
IFNA5, IFNA6, IFNA8, IL21, IL5RA, IL9R, IMPG2, INVS, JAK3, JRK, KAZALD1, KIAA1654, KIR2DL1, KIR3DL1, KLF17P1, KLRC4, KLRD1, KRT35, KRTAP2-4, L2HGDH, LGI2, LHCGR, LIG3, LOC100505960, LOC257152,
LY6G6E, MAPK4, MAU2, MBD2, MBTPS2, MC2R, MCF2, MEP1B, METTL16, MGAT5, MGC4859, MORC1, MRM1, MRPS12, MSH4, MT4, MTF1, MTFR1, MTMR8, MTNR1A, MTOR, MYBBP1A, MYCN, MYO7B, NCR1,
NDUFS2, NEU3, NEUROD4, NEUROD6, NFKBIB, NIPSNAP3B, NOLC1, NPY2R, NUBP2, NUP188, NUP205, OCLM, OPA3, OPRM1, OR10H3, OR12D2, OR12D3, OR1F1, OR1F2P, OR2B2, OR2B6, OR2J2, OR3A3, OR5I1, P2RX2,
PAX4, PBOV1, PCCB, PCDH11X, PCDHA2, PCDHB1, PCDHB8, PCDHGB5, PCYT1A, PDCD11, PDE6C, PDPR, PDS5A, PGGT1B, PHC3, PHTF2, PKNOX1, PNLIPRP1, PNLIPRP2, POLDIP3, POLR2D, POLR3D, POLR3K, POM121L2, PPP5C,
PRDM5, PRDM9, PRO2012, PRPS1L1, PRR34, PRY, PTCD1, PTH1R, PTPRJ, PTTG2, QSER1, RAD23B, RAD54L, REG1CP, RHPN1-AS1, RNGTT, RNPS1, RPL18, RPS14, RPS15A, RRP1, RUNX2, SARS2, SCIN, SDHAF1,
SEC23IP, SENP5, SF3A1, SH2D1A, SLC18A1, SLC19A1, SLC25A30, SLC34A1, SLC4A7, SLC5A2, SLC5A4, SLC66A1, SLC67A1-AS, SLC67A2, SLC8A1, SMIM2, SNRPN, SNX29, SOX1, SP1, SP4, SPACA1, SPAG5, SPIN2A, SPOUT1,
SUMO4, SYCE1L, TAF1, TAF6L, TAS2R14, TAS2R16, TAS2R4, TDRKH, THAP3, THOC5, TLR8, TMCO1, TMEM97, TOP3A, TRAF2, TRMT9B, TROAP, TRPC7, TSSK2, TUB, TUBAL3, UCP1, UMPS, URB1, USP49,
UTP18, VAC14, VIPR2, WDR4, WNT8B, XRCC3, ZIC4, ZNF142, ZNF157, ZNF16, ZNF174, ZNF221, ZNF250, ZNF280B, ZNF287, ZNF324B, ZNF407, ZNF473, ZNF639, ZNF695, ZNF749, ZNF79, ZNF835, ZSCAN12, ZSCAN32

Set: RYK knockdown 96h PC3
